Organism: Rattus norvegicus
Source: Enrichr library DrugMatrix
Set type: genes differentially expressed in rat or human cells and tissues after a compound
Resource: https://ntp.niehs.nih.gov/drugmatrix/

Up-regulated or higher (333):
Tst, Pecr, Tmem50b, Rraga, Epcam, Arhgap27, Akr1b1, S100a4, Aldh16a1, Apoe, Furin, C1qbp, Rmnd5a, Eps8, Rab17, Ahcy, Cfl1, Sumo3, Bsg, Clns1a, Srsf5, S100a1, Sox18, Gldc, Crem,
Thada, Atp5mc3, Pgam1, Ednrb, Ndufb10, Egf, Ciapin1, Prdx2, Sdhb, Pbld1, Anxa1, Ctss, Gsta2, Slc25a10, Plau, Lypla2, Ndufb8, Cuta, Ces1c, Tmem51, Acta2, G6pc1, Tmem252, P4hb, Tnfrsf12a,
Selenbp1, Serp1, Adipor2, Plrg1, Pabir1, Immt, Cdc42, Atp1b3, Sugp2, Ndufaf8, Popdc2, Mgll, Tsc22d4, Ndel1, Hrg, Creg1, Atp5pb, Atf3, Atp5f1d, Rfwd3, Lamtor1, Ldhal1, Gatm, Dusp2, Tmem14c,
Herpud1, Cldn3, Slc25a3, Cox5a, Nit2, Cnpy3, Psmc5, Ldlr, Cyp2e1, Dnajb9, Slco4a1, Pmvk, Cxcl10, Anxa5, Snx3, Tmed9, Inmt, Dusp7, Akr7a3, Coa5, Macroh2a1, Trim28, Psmb7, Ppp1cc, Kansl2,
Slc6a18, Rpl10, Psmd6, Srrm1, Acadm, Rock2, Trappc6a, Rheb, Msl2, Me1, Fam98a, Rnh1, Usp2, Pttg1ip, Acox1, Cxcl16, Slc38a2, Ube2b, Ctsh, Zfp36, Ghdc, Ehhadh, Jun, H1f0, Msrb1,
Mcrip2, Pgap6, Tuba1b, Palm2akap2, Ptgds, Pnrc1, Spp2, Slc25a33, Rnpep, Fam120a, Cyp51, Macrod1, Agpat1, Ddx6, Mmp11, Dcxr, Ppp1cb, Guk1, Ppp3ca, Slc12a2, Gal, Txnip, Cryab, Map4k3, Cth,
Cpne3, Dcn, Ap2m1, S100a16, Nherf1, Ndufs7, Cops9, Nedd4, Btbd2, Klc4, Ndrg1, Gpn2, Xylb, Usp5, Ppp2ca, Grem1, Kcna2, Utp3, Tacr1, Acaa1b, Etnk1, Cxhxorf38, Ddx27, Hmga2, Psmc1,
Rrp7a, Lmbrd1, Avpr2, Calml4, Maf, Hprt1, Tardbp, Isyna1, Bckdk, Slc4a11, Hk1, Slc25a4, Pnp, Slc38a3, Scn4a, Baat, Csde1, Uso1, Uap1l1, Fcho2, Depp1, RGD1564906, Dpp7, Plat, Echs1,
Ppp2r1b, Calb1, Tceal9, Mmp2, Sod1, Ptprj, Stip1, Tln2, Adh1c, Hipk1, Cope, Cd63, Sgta, Timm23, Apeh, Wdr12, Atp5mc2, Mrps7, Slc25a25, Aspg, Mettl3, Aqp4, Timm13, Rps10, Pcna,
Msmo1, Igfbp3, Purb, Btg2, Rack1, Psme1, Adora3, Itm2c, Ddx24, Cotl1, Abcc4, Espn, Sptbn1, RGD1565157, Ivns1abp, Mrpl28, Rin2, Kmo, Enpep, Per1, Copa, Myh9, Dsp, Gda, Tmem50a,
Ctbp1, Tob2, Farsb, Tpt1, Hspa5, Manba, Psma6, Gpx2, Slc2a2, Ctsd, Bri3, Cul3, Gpha2, Gpx3, Pck1, Cops4, C17h6orf62-ps1, Nudt18, Use1, Plagl1, Atp6v1f, Setd5, Bzw1, Nupr1, Plec,
Dhrs3, Acsl1, Gabpb1, Klf9, Atp1b1, Gadd45a, Asb8, Npm1, Rps19, Hbp1, Odc1, Sesn1, Crym, Med1, Ndrg4, Retsat, Inhbe, Nedd8, Eef2, Ubr4, Glod5, Fads1, Ovca2, Stat3, Psat1,
Gpm6a, Atp6ap2, Tsku, Vdac2, Vps51, RGD1561181, Fos, Smtn, Klf7, Arl8a, Tprg1l, Ldha, Csrp1, Scd2, Nlgn2, Tmed10, Gstt3, Lrp2, Unc50, Phb2, Slc4a4, Slc17a5, Trappc2, Acsl3, Prkar2a,
Tmed2, Rpl6, Mrpl15, Plpp3, Tpm4, Nme1, Npc2, Clcnka

Down-regulated or lower (267):
Ndfip1, Lactb2, Fmc1, Kctd6, Yipf1, Cryz, Cops6, Nrep, Ran, Ldhd, Pxmp2, Rps20, Echdc2, Arl6ip5, Pkig, Slco1a8, Tns1, Rpl23, Ciao2a, Arf4, Ndufs2, Ndufb7, Uba2, UGT1A6, Vmp1,
Gucy1b2, Cela1, Slc7a12, Scp2, Cxcl12, Ddc, Zc3h15-ps3, Uqcrc2, Ctnnal1, Rpsa, Igfbp5, Ak2, Hao2, Tmem65, Psph, C7h8orf82, Lhpp, Col4a5, Pex5, Rarres2, Lrpap1, Coprs, Hadhb, Krt7, Smad5,
Rida, Acss2, Eef1b2, Snx2, Mrpl41, Mrpl53, Mrpl32, Ybx1, Rps11, LOC103690178, Gspt1, Grhpr, Fth1, Dync1i2, Haao, Osgin1, Pccb, Rps8, Ndufb11, Lamp2, Aldh6a1, Arl8b, Sparc, Defb1, Rab29,
Bckdhb, Cndp1, Pts, Tm9sf2, Khk, Bkgd, Degs1, Hnrnpk, Tbca, Pcca, Gc, Eif3h, Ubl3, Apoo, LOC302085, Rpl29, Btf3, Aadat, Apcs, Hibadh, Mpnd, Dpp4, Luc7l2, Commd8, Auh,
Son, Id2, Iah1, Fmo3, Uqcrh, Chpt1, Col6a3, Acsl4, Tspan8, Ppp2cb, Hsd11b2, Anpep, Cltc, Kdelr1, Cox7b, Tff3, Sult1c2a, Smagp, L3hypdh, Ing4, Acy1, Fam20c, Rps17, Nptn, Nit1,
Pyroxd2, Kank1, Hmgb1, Gdi2, Sert1, Cd74, Washc3, Ndufa5, Nap1l4, Pcbp1, Fahd2a, Hmgn1, Ak3, Gsta3, Akr1a1, Ndufv2, Hnmt, Mgp, Rpl32, Lyz2, Tgm2, Lyplal1, Ibsp, Cdc50a, Nfe2l2,
Mpp1, Dram2, Rbp1, Pah, Slc3a1, Chmp5, Mat2b, Eif4g2, Slc22a2, Atrnl1, Slc22a12, Chordc1, Bnip3l, Etfb, Zfp36l1, Id3, Cyb5a, Scnm1, Nudt4, Galnt11, Rbis, Acsm2, Slco1a1, Slc22a1, Rbm39,
Stmn1, Msl3, Selenof, Pgrmc1, Fxyd2, Mpc1, Cox19, Slc29a3, Dgkg, Aspa, Skic8, Umod, Fbln5, Cmbl, Anp32e, Hadh, Tomm20, Gbe1, Prelid1, Tmem150a, Fbp1, Plac8, Hspa8, Tceal8, Atp5f1c,
Abhd17c, Efr3a, Vegfa, Ndufb5, Tcp1, Parp16, Rnf130, Psmb4, Atp6v0e2, Sostdc1, Sar1b, Nnt, Cltrn, Adhfe1, Atp5f1a, Mgat3, Rbbp7, Hsbp1, Vdac3, Scoc, Slc35b3, Ggh, Cggbp1, Comt, Mrpl16,
Hspe1, Park7, Tsen34, Atp5mf, Sorbs1, Acaa2, Clta, Wdr1, Fbxo9, Mrps35, Os9, Tpcn1, Sypl1, Adss2, Memo1, LOC690109, Mrps14, Prph, Amfr, Tgoln2, Mxd4, Ezr, Mtx2, Wsb2, Acat1,
RT1-Da, Esd, Dio1, Prr14, Lamtor2, Gclc, Sdhd, Selenop, Cycs, Clcn1, Pacc1, Agxt2, Hddc3, Sdf4, Ncbp1, Sec22b, Decr1

Gene list: Methyl Salicylate-444 mg/kg in Corn Oil-Rat-Kidney-5d
